Gene set: LJP007 HEPG2 24H-dasatinib-3.33
Species: Homo sapiens
Database: Enrichr library LINCS L1000 Chem Pert
Set type: genes differentially expressed after treatment with a drug or compound
Resource: https://clue.io/

Up-regulated or higher (48):
AEBP1 APOD ARMCX1 BCAT1 C1S CA12 CBS CCL20 CHPT1 CRABP1 CTSB CYP1B1 DDIT4 DUSP6 EDNRB EIF4EBP1 FABP5 FBXO11 FGA FGB GARS1 GLUL IGFBP2 LAP3 MFAP2
MMP12 MTHFD2 PCK2 PHGDH PLTP PSAT1 PXDN SEC63 SERPINF1 SLC7A1 SLC7A11 SRC STC2 TBC1D4 TCF4 TF TGFBR2 TGFBR3 TGM2 UCHL1 WARS1 WT1 ZMYM2

Down-regulated or lower (20):
DHRS2, CADM1, AMIGO2, CDC42, REEP1, CLU, MNDA, TXNIP, KYNU, NELL2, STK17A, CSTA, EXOSC4, RTN1, SLPI, PGK1, SHC1, FGFR2, HACD3, LGALS3
